CPC018 MCF7 24H-pifithrin- ?-10.0
Homo sapiens, Enrichr library LINCS L1000 Chem Pert

Set type: genes differentially expressed after treatment with a drug or compound
Resource: https://clue.io/

Up-regulated or higher (62):
- AASS (aminoadipate-semialdehyde synthase)
- ADRA1A (adrenoceptor alpha 1A)
- ALOX5AP (arachidonate 5-lipoxygenase activating protein)
- ANGEL2 (angel homolog 2)
- ANKRD12 (ankyrin repeat domain 12)
- ANXA2P1 (annexin A2 pseudogene 1)
- AOX1 (aldehyde oxidase 1)
- APBB2 (amyloid beta precursor protein binding family B member 2)
- APEH (acylaminoacyl-peptide hydrolase)
- ARF6 (ARF GTPase 6)
- ARPC2 (actin related protein 2/3 complex subunit 2)
- ASIC2 (acid sensing ion channel subunit 2)
- BATF (basic leucine zipper ATF-like transcription factor)
- BNC2 (basonuclin zinc finger protein 2)
- C2orf68 (chromosome 2 open reading frame 68)
- CASKIN2 (CASK interacting protein 2)
- CCL5 (C-C motif chemokine ligand 5)
- CCR9 (C-C motif chemokine receptor 9)
- CD33 (CD33 molecule)
- CD81 (CD81 molecule)
- CLN3 (CLN3 lysosomal/endosomal transmembrane protein, battenin)
- CPOX (coproporphyrinogen oxidase)
- CTNNAL1 (catenin alpha like 1)
- DICER1 (dicer 1, ribonuclease III)
- EI24 (EI24 autophagy associated transmembrane protein)
- EP300 (EP300 lysine acetyltransferase)
- ERGIC3 (ERGIC and golgi 3)
- FN1 (fibronectin 1)
- FOXC2 (forkhead box C2)
- H2BC8 (H2B clustered histone 8)
- HLA-F-AS1 (HLA-F antisense RNA 1)
- HMOX1 (heme oxygenase 1)
- HSPH1 (heat shock protein family H (Hsp110) member 1)
- IDUA (alpha-L-iduronidase)
- IGHM (immunoglobulin heavy constant mu)
- IL16 (interleukin 16)
- IL21R (interleukin 21 receptor)
- KANSL1L (KAT8 regulatory NSL complex subunit 1 like)
- KCND3 (potassium voltage-gated channel subfamily D member 3)
- LOC100170939
- LOXL1 (lysyl oxidase like 1)
- MAGOHB (mago homolog B, exon junction complex subunit)
- METTL4 (methyltransferase 4, N6-adenosine)
- MISP (mitotic spindle positioning)
- MSX1 (msh homeobox 1)
- NRG1 (neuregulin 1)
- PMM2 (phosphomannomutase 2)
- PROS1 (protein S)
- PTK2B (protein tyrosine kinase 2 beta)
- PTPN12 (protein tyrosine phosphatase non-receptor type 12)
- RAB11FIP2 (RAB11 family interacting protein 2)
- RPAP1 (RNA polymerase II associated protein 1)
- SH3BP5 (SH3 domain binding protein 5)
- ST6GAL1 (ST6 beta-galactoside alpha-2,6-sialyltransferase 1)
- SYNGR3 (synaptogyrin 3)
- TAPBPL (TAP binding protein like)
- TEX41 (testis expressed 41)
- TJAP1 (tight junction associated protein 1)
- UBQLN2 (ubiquilin 2)
- XRCC4 (X-ray repair cross complementing 4)
- YIPF1 (Yip1 domain family member 1)
- YME1L1 (YME1 like 1 ATPase)

Down-regulated or lower (43):
AAK1, ADGRB1, ALDH6A1, ANKRD2, ARHGAP35, ARIH2, ARL6IP4, ATP8B4, B4GALT7, BACH1, BAHD1, BFSP2, CDC27, CEACAM1, CHD7, CIAO3, CNOT4, CREBBP, DCTN5, DNAJA2, DOT1L, EN1, FCER2, FMO2, FOLH1,
FPGS, GINS3, GRTP1, HSPA1A, LSR, MTCL1, NALF2, NET1, NPAS2, PDE4DIP, PSME2, RETREG2, ST3GAL5, STAT5B, TJP1, UTP25, WIPF2, XK
